Organism: Homo sapiens
Source: Harmonizome dataset Tahoe Therapeutics Tahoe 100M Perturbation Atlas
Set type: drug perturbation
Association: gene-drug perturbation associations by differential expression of gene following drug perturbation
Measurement: gene expression by RNA-seq

Increased expression (100):
ACTG1, MYH9, HSP90B1, GOLGA4, POTEF, PABPC1, APP, PCBP2, PPP1R15A, SMAD3, P4HB, CTNNA1, SNX9, NPM1, HNRNPA1, EEF1A1, CANX, HELZ, HSP90AB1, TPM3, EIF4A2, TBL1XR1, EEF2, IGF2BP2, HIVEP2,
DIAPH1, KDM6A, TTC3, GOLGB1, ADAM9, CCNL1, OGA, GBE1, UGCG, FNDC3B, SETD2, TXNRD1, USP9X, AKAP9, SETD5, SLMAP, FHIP1A, ZNF292, TMF1, MAP2K1, ECT2, SET, FXR1, WWC1, PDIA6,
MATR3, RNF145, COPA, AXL, P4HA1, KDM2A, KIF1B, SEC24D, SPAG9, RBM5, SEPTIN9, SFPQ, GFPT1, CCDC93, BIRC6, DYNC1H1, SEC31A, IPO7, AFF4, NRIP1, CALR, ARIH1, HNRNPC, ANKRD36, IQGAP1,
SBF2, YWHAG, JMJD1C, DSPP, HSPA9, APLP2, FNIP1, GARS1, CDK5RAP2, SDC4, EIF4B, CNOT1, UBA6, PICALM, RAD23B, HDLBP, KMT2E, PHC3, CLTC, ITCH, COG6, ECPAS, SEC23A, ITGA3, ATXN2

Decreased expression (100):
TMSB10 TPT1 RPL35A GAPDH MT2A RPS24 PTMA RPL37A RPS19 RPLP2 RPS8 RHEX RPS29 HMGA2 FTL RPL34 RBMS3 CD44 RPL23 RPS27A DLC1 RPS12 S100A10 RPS6 RPL9
RPL31 RPL28 RPLP1 RPS25 RAD51B HSP90AA1 RPL12 CCND1 RPL32 RPS13 RPL38 RPS11 FHIT GNAS BRIP1 PCED1B RPS23 RPS16 RPL19 BICD1 RPS17 RPL11 MAML2 RPL7A RPS14
RPS3 DSCAML1 EGFR RPL26 VCL ABCC3 RPL35 PHLDB2 ATG7 RPS15 RPS21 WSB1 WWOX HMGB1 TUBB4B TUBB HMGA1 RPLP0 S100A6 MKI67 NT5E IGFBP3 PRELID2 RPL13A NME2
RPS20 RPL36 RPS5 RPL36A RPL30 SH3TC2 RPS10 YWHAB AHNAK2 MYL12A GPR39 TBC1D8 H1-0 LAMA4 SLC38A2 RPL27 SCD IER3 SPATA13 VDAC1 IMMP2L S100A4 THSD4 S100A9 RPL37

Gene list: Tubulin inhibitor 6_HEC-1-A
Tubulin inhibitor 6 perturbation in HEC-1-A cell line (Tahoe Therapeutics)
